Organism: Homo sapiens
Source: Harmonizome dataset Carcinogenome Chemical Perturbation Carcinogenicity Signatures
Set type: small molecule perturbation
Association: gene-small molecule perturbation associations by differential expression of gene following small molecule perturbation
Measurement: gene expression by L1000 assay

Increased expression (831):
CTSL, GLRX, CXCL2, HMOX1, RAP1GAP, NUCB2, GFPT1, TXNRD1, IL1B, PCK2, LRP10, MTHFD2, DDX10, SQSTM1, ARHGEF2, ABHD4, CEMIP2, SLC7A11, EDEM1, PHGDH, SLC35B1, HYOU1, P4HA2, POLD4, UBE2L6,
SLC1A4, ANO1, WIPI1, RELB, AARS1, UGDH, KCTD5, PYCR1, MANF, LARP6, NIT1, CCDC92, FYN, WIF1, CCNA1, FOXO4, MLLT11, DNAJB9, FAM114A1, CARS1, STXBP1, IER3, ACAA1, CHIC2, TMEM59,
STX4, AGR2, WFS1, PRAF2, ZC3H12A, GARS1, RBM6, PRSS23, TRIB3, DNAJB2, STX1A, TNIP1, BMP4, GRB10, SLC3A2, TSC1, ISG15, HERPUD1, PMAIP1, GOLGB1, P4HB, CCPG1, SSR4, ISG20, SLC1A5,
MAMLD1, TCIM, TXNDC15, NFE2L1, CDPF1, CHPF2, GABARAPL1, ECH1, SYNE3, LOC128125814, APOL1, SQOR, ATF6, CXCL8, CCS, CXCL3, P3H1, ABCB6, CALCOCO1, SLC6A9, ACVR1, TSTD1, USO1, OS9, SLC33A1,
SPINT1, AKR1C1, HGSNAT, SARS1, SLC30A1, GPC1, CSF2, GSAP, EPHX1, STAT1, ALAS1, IQSEC2, GTPBP2, SIK3, CASK, NUPR1, EMC7, LTBR, FAM50A, ARMCX3, TSG101, CDCP1, MMP24-AS1-EDEM2, TALDO1, PINK1,
GNAI1, TIPARP, AKR1C3, MAP1LC3B, CANT1, YIPF1, INHBE, IDUA, TRIM8, P2RX4, IL6, PTGS2, TSC22D1, CXCL5, CALU, CD55, PSAT1, NMRK1, SHFL, DYRK3, ADIPOR1, CAMTA2, HBB, CCL20, TRIB1,
SLC2A1, GMPPA, MBTPS1, PLPP2, GOLGA3, WBP1L, PPIB, ECE1, ASNS, STC2, TES, RPN1, CYB5R2, GOLGA4, DNASE1L1, ARCN1, CHAC1, UBXN6, GCLM, OSGIN1, IRF9, WDTC1, NNMT, WNT5A, IL11,
KIFC3, E2F2, CASP7, CERK, WDR19, GPX2, TMEM127, IFT20, BSDC1, AGPAT4, SPANXB1, NPPA, ABCC1, TFE3, IL1A, XPOT, HMGCL, TSKU, SIK2, SRP14, VPS11, HBEGF, HDLBP, TERF2IP, AVEN,
SHISAL1, DHX32, ATF4, SPG11, LOC114841035, LMF1, GCC2, CYTH2, FAM174B, SIL1, MAGED2, MLPH, RNF103, CLTC, YIPF6, DNASE2, SLC5A2, HHIPL2, LAMP2, NKX2-5, VSIG2, LIN37, VPS39, UNC50, JTB,
GAA, BDKRB2, PCSK7, PDE1A, DHRS7, SLC2A10, EIF2AK3, AVPI1, FGF9, VPS37C, GDI1, RRAGC, OAS2, LOC124906748, CEBPG, RBP4, RABAC1, WARS1, SARAF, ELAVL3, BAMBI, FURIN, TMEM39A, MPST, FICD,
ZRSR2, TPBG, ATF3, ITGAV, CKAP4, ABCG1, NPC1, WNT11, H1-0, YIPF3, CREB3L2, NQO1, PDIA4, GPR153, ADGRD2, PORCN, SAMD9, DNAJC12, LAMB3, RASAL1, NMNAT2, SHMT2, RABEP2, OSBPL2, PTPRM,
CST2, MAN2A1, TRIM62, MYH9, MSX2, CSGALNACT2, PAPPA2, CRELD1, RBM15B, NEIL1, RAB4B, PLAUR, GORASP2, CDK5RAP3, UFC1, CYP11B2, BBC3, CYP4F11, HLA-G, HECTD4, STXBP2, OPTN, KLHDC2, DMPK, COL7A1,
MTUS2, CDC34, OLAH, MID1IP1, SLC50A1, PPP2R5B, FKBP11, LYPLA1-TCEA1, DKKL1, DMTN, HIP1R, UGGT2, MMP1, PARP12, RBMY1J, SHC2, NGRN, RUNDC3A, FUT1, NCSTN, CXCL6, H2AC6, BBOF1, AKAP17A, SLC6A14,
CLDND1, PLD3, CDKN1C, ICAM1, TRANK1, CADM1, PARP6, ZFYVE16, AMN, IKBKG, PGPEP1, FDX1, KIF3B, TTC21B, ATP9A, CHST1, HERC2, STX8, WDR13, UNC5B, CAVIN3, MAP1B, ST3GAL1, SDC4, EIF4G3,
IGF2R, RCN1, SLC25A20, HADHB, DOK7, PAOX, FAN1, CELF3, CDC16, GNB5, SPOCK1, UNKL, SERPINB8, SLC27A3, STX5, LITAF, FNDC3B, SERTAD3, AMIGO2, STIM1, SPSB1, B3GNT3, SDK2, NCF2, MKRN1,
B4GALT3, ADGRG1, IL24, ZNF75D, MAN2C1, KIZ, IFT88, YPEL5, RUSC2, MAT1A, NCK2, GNA15, SEC24A, TESK1, GJC2, CSGALNACT1, BCORL1, FHL2, EFCAB6, PGBD5, FIS1, BLVRB, TMCC2, NBPF3, TENT4A,
MARS1, DIXDC1, ZFHX3, SLC12A6, CLDN10, NOMO3, LPGAT1, SEC62, IRGQ, CSRNP2, OSBP, TMEM140, STAMBP, PDE1C, TMEM214, KCNE2, PHTF1, ATP6AP1, R3HDM4, IFI27, TRADD, VPS13C, IFRD1, SPTBN4, CHST15,
NGLY1, TBC1D17, CXCL1, DLX5, MAGEC1, HEXB, ORAI3, ZMIZ1, ATG13, ANKRA2, DSE, IRF7, MYDGF, HGD, RNF187, MAP4K4, MYBPH, ARL4D, HSD17B3, ALOXE3, SEC16A, IL15RA, SMIM10L1, MSRA, PRR36,
IDH1, DYNLT3, KLK14, ACTL7B, SPANXA1, ECHDC2, JHY, KCTD15, SECISBP2, HLA-F, MAPK6, TGFBI, OFD1, BPGM, TWF2, PDXDC1, CASP9, RMC1, PHF20L1, CACFD1, EIF4A2, ZHX2, KEAP1, CST4, CHPF,
COPB1, TMPRSS3, PRSS53, ZBTB22, KCNK1, PPOX, PBXIP1, NADSYN1, ABCA12, LIN7A, GJB1, ADAP1, CTIF, SLC67A1, DLX2, CUX1, DYNC1LI2, TSPO2, PHC1, INO80B, FHIT, RTN2, MOSPD1, WNT10B, MAFG,
HERC6, HRH3, OPLAH, INSR, S100P, RAG1, CFAP44, COL5A1, ITFG1, ULK1, KLK1, HLA-E, TNFRSF11B, SEC31A, KRT8, GNLY, NDST2, IL1RAPL1, ARG2, GPR162, PLEKHM2, TCF15, RWDD2A, LOC107985101, COPG1,
ATOSB, GCNT3, AMBP, CTSF, SEL1L, GNAZ, TNFRSF10D, UBE2H, SLC4A1, KYNU, ENTPD4, KIAA0319, ABCB9, SEC24C, RHOF, LIF, WIPI2, REXO2, S100A12, RGL4, PGM3, H2BC21, KDELR3, ACADVL, ADH7,
TMUB2, DMTF1, PREB, CCNDBP1, RASL11B, MILR1, SERPINE1, TSGA10, MACO1, GALNS, FBXW4, TRPV4, ELF4, GSDMB, VPS13B, PAPPA, SRP19, HTR6, TAC3, DAZ2, COL1A1, PNPLA2, NECAP1, EMC3, COL5A3,
EPB42, GBA1, PKP1, FUCA1, CTSA, MYO5A, TRIM16, BTG1, HSPA13, KCNN3, PJA1, MED13, GLG1, SDC2, CA6, ALDH2, EGR1, CDH12, GHITM, CETN1, G0S2, VAT1, APOL2, CST1, BSCL2,
ZNF638, C2CD2, MMP12, IL23A, TTC17, ATM, NPAS2, ARID3A, UBQLN2, ABCC3, GRAMD1C, DDX5, RAPGEF2, AQP5, SPSB3, SIM1, ABCD1, GCM1, FAXDC2, ANXA10, POU2AF1, LIG4, CYP24A1, EMILIN2, NTRK2,
CUL7, IST1, KMT5B, CACNG2, FBN2, CXCR5, CCL3L3, PLEKHA5, MEF2B, MAP4K3, HSPA5, PLEC, BCL3, WHRN, COX7A2L, HDAC4, PLPP1, DEFB1, RBCK1, IDO1, SCNN1A, BMP6, ALDH8A1, TM9SF1, DNAJC10,
NPY5R, TNFRSF1A, TNF, GJB4, ARF4, TRPV6, TBC1D3G, GPRC5C, CTF1, CPQ, LOC102724652, STARD3, ATP2B1, ARHGEF18, NT5E, HMGA2, TNFSF15, TMC7, RRBP1, DNAH3, DLGAP4, CRLF2, USP9X, SH2D2A, SLC25A28,
MAPRE3, SOD2, IFT27, ALX3, BDKRB1, DGKA, ZNF354A, TAPBPL, APBB3, VPS9D1, BICDL1, LMX1B, WDR45B, REM1, CREB5, MFGE8, INPPL1, NPTXR, NUP58, CCDC87, CORT, PICK1, STBD1, GRIP2, YARS1,
KLF13, MKNK1, HSP90B1, GC, IL37, PDE1B, ABCA5, RHOQ, SPDEF, ZFTA, KLRC1, GOLT1A, PTPRG, CCL7, CREB3L4, ALAS2, KCMF1, WBP2, IL4R, STIMATE, IKBKE, TUT7, DIO3, GREM1, SIRT2,
KCNA2, TSNAXIP1, SERPIND1, ALDH3A1, OGT, EPAS1, VCY1B, MTM1, TMEM53, ANXA5, TOX3, CIRSR, NRCAM, SYT13, PEX19, OSBP2, IFI6, EFNA1, ZNF516, MOCOS, FZD10, CTSE, DNAJC3, CERS4, PSPC1,
NR4A2, STAT4, ACTC1, NPFFR1, PTPRE, ARMCX2, TKTL1, ATXN2, EHD3, IGSF1, LOXL2, NXPH3, ST6GALNAC4, FGF20, UPP1, ZCWPW1, PTS, TFF3, MEF2A, RNF39, AOX1, ULBP2, PLAU, SPCS2, IL13RA1,
NOS1AP, SLC22A17, NFKBIA, CDC42EP2, GCLC, MUC13, PDZK1IP1, SLC34A1, SEC24D, ERVMER34-1, CD63, MAP3K20, MORN1, LIM2, DCAF8, SLC17A5, TNFAIP6, SCPEP1, MOGAT3, RING1, INPP5K, EML2, MYH3, LOC122539214, TRIP4,
AKR1A1, POU6F1, SIN3B, ACSS3, C4BPB, CFB, AMPH, GPC4, FGF3, METTL22, DGKD, TMBIM1, MARCHF3, ZNF358, TCP11, KAT2B, CHST8, LEP, GAREM1, CARD14, UXS1, GOLGA8B, NAXD, PCDHGA5, SLC30A3,
BBX, EIF2B4, SSH3, TM7SF2, MX1, PGAP3

Decreased expression (844):
CDC20, UBE2C, STMN1, CDK1, KIF20A, POLE2, PSRC1, CCNA2, CCNB2, KIF14, PCNA, TOP2A, CDC45, DCK, KIF15, KIF11, SUV39H1, OAT, TRIP13, TUBB6, PLK1, BIRC5, MYBL2, KIF4A, AURKB,
C1QBP, CDCA8, MIS18A, FABP5, HMMR, UQCR10, MCM3, TSPAN4, AURKA, BZW2, ASF1B, ASPM, DLGAP5, NUP93, TTK, MCM10, GINS2, TMEM109, HJURP, NUP85, BID, CENPA, KIF18B, CD320, PSMG1,
NCAPG2, CENPM, MAD2L1, VRK1, GINS1, RPIA, BRCA1, HOXA5, TPX2, RFC3, RACGAP1, SPC25, DSN1, CDK4, YKT6, FBXO5, TROAP, G3BP1, NEK2, CCNF, MCM6, PARP2, NCAPH, EBNA1BP2, PBK,
ZWINT, DTL, CEP55, SHCBP1, SMC4, PIMREG, NUSAP1, LSM2, PARP1, DHFR, CCT5, HMGB2, PRPF4, SPDL1, MSMO1, RGS2, ERCC6L, CDCA3, PAFAH1B3, CD81, MRPL12, FOXM1, OIP5, TACC3, LSM6,
CYCS, NEIL3, HADH, FANCI, EXO1, FEN1, DEPDC1, BAG3, SESN1, CCNB1, CDKN3, PDSS1, TK1, LMNB1, NDC80, CDK2, MCM5, SDHB, CENPE, GEMIN2, NCAPD2, CENPN, RUVBL1, GTSE1, FIRRM,
PTTG1, NCAPG, AMDHD2, TRAP1, HMGCS1, YEATS4, FXN, UBR7, DTYMK, CDC6, HIRIP3, DEK, BARD1, KIF18A, NUP205, SNRPA, HSPB1, MKI67, POLR3K, SNRPD2, LBR, POLD1, SNRPC, SRSF2, PRC1,
PA2G4, ZDHHC6, LSM5, LSM3, POLA2, CDT1, POLE3, POLK, SNRPE, ANP32E, SNRPF, SPAG5, TIMM9, CHAF1B, NAT10, RPA3, CENPU, ORC6, SDHAF3, MTPAP, KIF23, MCM4, CDC25C, ABCE1, HNRNPA2B1,
DNMT1, TMPO, HDAC2, UCHL5, MRPL19, MCM7, SKA1, DDX39A, ADRB2, KIFC1, RMI1, GLO1, DCTPP1, IARS2, MED28, HAT1, PALB2, NPM3, CKAP2, POLR1A, NDC1, SNRNP25, PFAS, CHEK1, TOMM34,
TTI1, MRPL39, ITGAE, GTF2A2, SRSF3, RBL1, DARS2, GAR1, CKS1B, RRM1, CAB39, UXT, SOAT2, RAD51AP1, CTNNAL1, POLA1, CSE1L, PARPBP, MELK, CBX3, TDP1, MDC1, BORA, EZH2, UNG,
EIF4E, PCCB, PFN1, SUPT16H, NOLC1, RFWD3, CHAF1A, GTF3C4, FUS, GMNN, PCLAF, PDLIM2, NUDT1, DBF4, CENPI, ATAD2, ENOPH1, ACOD1, MLF1, RBM14-RBM4, IPO4, DONSON, DNAJC9, TRA2B, PEX3,
RFC4, ELOVL6, TRIM28, GINS3, SORBS3, COQ3, MTHFD1, NUTF2, CDC7, CDCA4, IDI1, CLN6, TUBB4B, CENPF, HEATR3, PRMT1, PUF60, OSGEPL1, DCLRE1B, RTL10, RABL6, RUVBL2, EPB41L2, HNRNPF, DEXI,
ERI2, ITGB3BP, TRAIP, NETO2, GADD45B, ARHGDIB, XRCC6, CDC23, UBE3C, TRMT5, USP1, LAMP5, CRYZ, PXMP4, XRCC5, DSCC1, EXOSC9, RPL39L, SLC25A46, RAN, SRSF7, RBMX, ZNF329, CCT6A, NUP43,
XPO1, SLC37A4, PLK4, RAD54L, H2AX, ADISSP, PGAM4, ARL6IP1, RFC2, SNRNP40, SNU13, MCMBP, BACE2, SLC25A10, CSTF2, MAP1S, NME4, RRP7A, NAA15, RNPS1, PAICS, MYCBP, COX16, ALDOC, QPRT,
H2AZ1, RPP30, BCS1L, UBE2S, MAPKAPK3, TCERG1, NUP155, ECT2, HNRNPM, URB2, TFAM, DPH2, HSPE1, SMNDC1, JPT2, RFC5, RAB33B, SIVA1, EIF2S1, MDH1, SF3A2, FAM216A, HOXA4, UBXN8, ZNF551,
KPNA2, SNRPB, GNPDA1, ACYP1, PPP1R8, PSIP1, AGPAT5, CRLF3, HNRNPR, LSM4, SUMO4, STIL, NOAZFP, YME1L1, USP39, CERS1, LAPTM4B, ELAVL1, BUB3, FKBP5, NIP7, C2CD5, CHEK2, DDX50, TOR1AIP2,
TYRP1, HNRNPD, CETN3, IPO7, CACYBP, SLIRP, TEX30, WDR77, FBL, TIMM23, MRPL23, ARHGAP11A, MRTO4, GPHN, BRIX1, PTGES3, EMC8, NPR2, F2R, LYRM2, CCT8, CPNE3, NUBPL, CRIPT, SRRM1,
IFRD2, FJX1, WDHD1, RANGAP1, TCOF1, ARHGAP19, ENY2, HSPA14, PRKDC, ZMYM1, POLR2K, MSL2, MSH2, ZNF207, WDR18, GPSM2, MAK16, TAF9B, ENG, CA9, NUP54, TUBGCP4, CDC123, TIPIN, PSMC3IP,
SNRPD3, NDUFB6, TBC1D10C, SIGMAR1, CKS2, AUNIP, TOMM6, ZNF274, PCMT1, RALGDS, TIMELESS, TEX10, HMGB1, ELP4, PPP2R2A, RLIG1, RPL26L1, VANGL1, CBX1, ZWILCH, OXCT1, NUP62, NASP, SLBP, SNRPA1,
TCP1, KIAA0586, SERBP1, SMARCE1, SSBP1, PPP2R5D, CCNE2, LSM7, SF3A1, FASTKD3, MRPL3, BLM, PRPF19, PAXIP1, BOLA1, TMEM177, JPT1, POLR2L, ACTL6A, HELLS, KIFBP, PSME3, RRS1, BCLAF1, POLR1E,
NUFIP1, NCS1, TIMM8A, NAE1, TMEM106C, YARS2, KIF22, HOXA1, DERA, AHSA1, KNTC1, NOP16, SF3A3, DBR1, FKTN, LAS1L, SLC9B2, WDR43, TMEM267, CAPRIN1, RPP25, MRPL11, PSMG2, PPRC1, S100A4,
UTP20, HS2ST1, ADI1, POMZP3, DENND1C, SEMA4D, NUP107, CD44, DNA2, TUBA3E, PYDC1, BANF1, TMEM14A, TP53RK, HAUS7, WEE1, PRRG4, BUB1, ATP5PO, PLP1, ERH, CNBP, EXOSC8, DCAF16, POLE,
ECHDC1, TEFM, NOTCH1, DHRS11, CAPN15, CDK7, GRSF1, CLTB, TMEM38B, LAMTOR3, RAD51, ECD, TBP, SARS2, HEATR1, ZBTB24, TTF1, COASY, HNRNPA3, SLC5A6, LRRC40, EIF4H, TUBA3C, FAR2, ZNF813,
ZFP30, ATP5F1D, TOMM22, RBBP4, SCARB1, HMGN1, HAUS4, GTF2H5, SNRPG, RRM2, POLG2, UBE2G2, NELFB, TIPRL, LOC102724594, TUBA1B, GLOD4, GTPBP8, COQ2, GGCT, WRAP53, PNPO, TMEM33, CSTF1, TSEN2,
CHRNA5, NUP133, ZNF106, ASTE1, SRPX, KIF20B, GYS1, CSK, MCAT, URM1, PDCD2, PSMA2, AZIN1, DHX15, MRPS2, PALS1, NUDT21, MPHOSPH9, YWHAH, COMMD9, RBM42, DDB2, WDR12, BAHCC1, SPRED2,
ELAC2, SHMT1, ERI3, FRAT2, TFDP1, CBFB, FN3KRP, RNASE7, CORO1A, CABIN1, RRP1B, HSD17B10, RALY, NLE1, SUMO2, POLD2, DNM1L, NPM1, PDLIM3, SNX10, U2SURP, SMAD5, SMAGP, NDUFA7, RAD54B,
DCAF7, RYK, AHCY, LRRC20, MRFAP1L1, HSD17B11, NUP160, FHL5, CKLF-CMTM1, MYC, PRR15L, HMGN2, SRSF1, CCT4, ATP5F1C, ATP5PF, PSMC4, HSPBP1, GRPEL1, TYMS, FBXW2, EDNRB, DNPH1, E2F8, CCNB1IP1,
FOXN2, HSDL2, GPD1L, ANGPTL7, ARHGAP15, DNAAF5, SHQ1, SAP30BP, CPSF6, CYP51A1, CHERP, CTNNBL1, PLEKHF2, CEP76, NYNRIN, ACTR2, RPAIN, ELP5, SUMF2, UQCRC2, ITGB1BP1, STOML2, TCEAL4, BCHE, PRCC,
CBX5, TFDP2, CCT2, FANCG, TAC4, TOR1AIP1, GEMIN4, PCIF1, INTS12, TUBB, AEBP1, ELOC, PTPN13, ABITRAM, TTC27, MARCKSL1, ADSL, MGP, SLCO2B1, DNMT3B, CCNC, TOMM20, ASCC3, TMEM11, UBA2,
MRPS7, EAPP, CENPS-CORT, LANCL2, RRN3, NOL11, SPARC, CARHSP1, PAK1IP1, SKIC8, RAD21, ICOS, TUBA1A, SEPTIN7, HSPD1, OGFOD1, STARD13, PRPF18, ERAL1, YWHAB, NEMP1, UBE2N, PHACTR1, ZNF83, DDX49,
NUP37, TMEM160, MRM2, ADORA3, MRPS30, SCG2, ZNF134, GUF1, LRIG1, SLC35F2, THOC7, MLANA, COA1, BICD2, MCM9, AIMP1, NDUFS3, KLK5, AKT1, SEC23A, ANGPT1, REEP4, SYNCRIP, SLC19A1, MTERF3,
UMPS, MRPS18B, DNAAF2, SLC27A5, MOCS2, NIPSNAP2, GLUL, PAGR1, SOCS5, RAB5C, DHX8, METRN, ATG5, LARP7, SRR, SLC25A40, GART, RANBP6, TSPYL4, PPIH, IMPDH2, POLR1F, TUBA1C, PGAP2, LPL,
RPP40, EIF4A3, SF3B3, GNB1L, MBNL1, LCP2, ANP32B, VDAC3, WDR76, ZNF143, HSD17B7, FPGT, MLC1, IPO8, BUB1B, POLR2H, URI1, CS, PHTF2, GCFC2, PGAM2, NDUFC1, TMEM186, COIL, CRIP2,
ATG3, PPP1R14B, EXOSC2, HMGN4, LSM12, TMX1, DDX46, SEH1L, NSMCE4A, ADH5, POLR2D, PCYOX1L, ANAPC15, SMARCD2, RPL36, PUM3, SPPL2A, SKAP2, ATP5MC3, HOPX, FANCA, PMPCA, HMGCR, KRT14, SMN2,
MRPL9, PRRC2A, MRPL37, ESRP2, CCT3, PUS1, CDC40, AK8, THUMPD2, ATXN7L1, HACD2, NCBP2, TSC22D3, TADA2A, NXT1, MRPL4, AGPAT1, EMP2, WDR3

Set: CRCGN017_MCF10A.WT.HP_24H:C01
3,3'-diindolylmethane 100.0 um perturbation at 24 h in MCF10A.WT.HP (Carcinogenome)
